Organism: Homo sapiens
Source: Harmonizome dataset LINCS L1000 CMAP CRISPR Knockout Consensus Signatures
Set type: gene perturbation
Association: gene-gene associations by differential expression of gene A following perturbation of gene B
Measurement: gene expression by L1000 assay

Increased expression (250):
CHP1, ENC1, CA2, SLC38A1, CD9, SLC2A3, PHLDA1, NNMT, DNAJC3, GYG1, KLF9, CA12, TFPI2, WASL, ARG1, SLC3A1, PLK2, ELANE, PTGS2, TMSB15A, HAL, MEF2C, TBX2, RNF167, PITX3,
MS4A3, PKM, MAOB, E2F2, ARPC1B, REEP1, SLN, STC2, AZGP1, RAB13, LY6E, FRS2, UGCG, CITED2, C9, TEX10, TLR4, GPR137B, FCN3, NFAT5, CDKN1A, PDP1, GSK3B, BEX3, SDC4,
CXCL8, BASP1, PROM1, EFHD1, PUF60, STK10, PPP1R1A, GSTA1, NETO2, KRT18, CRP, RRAGD, PRKCZ, CLC, MPO, CLEC11A, SEPTIN9, EGR1, ABHD4, RNASE2, VNN1, HMOX1, VEGFA, PLA1A, AP1G1,
AMIGO2, LTF, MAGED1, CHI3L1, TMEM45A, COTL1, ING3, PPIB, MBL2, LYST, ALDH8A1, RGS4, SLC2A1, CTSG, TOB1, HSPA1A, SLC38A4, BEX1, PNMA2, ATP2B1, PIK3CD, SERPINE2, GPRC5A, ERP44, KRT23,
PCLAF, RETREG1, PRR7, CRYAB, PRPF4, AUTS2, APMAP, ZNF148, MXRA7, SLC16A7, TIMP1, PLIN2, CDH1, S100P, MFAP3L, PRR13, ACTN1, DDIT3, PRTN3, SERPINB8, ABHD2, AZU1, MDM2, GPM6B, ELF4,
ZYX, PLEKHB1, AK4, GOLIM4, ELF5, SMURF2, CYP4F3, ACSL1, APOBEC3B, SORBS2, CYB5A, ZBTB38, SPIN1, ZBTB18, RPS27L, GPX3, PIK3R1, PLAUR, NIT2, SLC31A1, MAD1L1, GPR88, SIKE1, MMP9, TEAD1,
CXCL2, TNIK, CTSL, TCN1, AKR7A2, DCT, IL7R, ACTA1, CDC20, PKIA, CCDC81, FOXG1, KLHL24, NDRG1, GPNMB, TIPRL, TYMS, MAP2K1, LYRM1, CYP3A5, MICAL2, RCAN1, TNNI2, TTC39A, BHMT,
TNNC1, PRUNE2, HSPA5, CRYM, CST7, TRHDE, PHACTR1, TNNC2, DCX, HAMP, TTN, HABP2, SLC25A46, APOF, ALDH6A1, NPTX2, NRGN, CMTM6, PLAAT3, WWC1, C6, MB, AP1S1, CSTA, LRRC17,
SRD5A1, CXCL13, PRG2, SLC22A1, XBP1, EHD4, GDF15, CTBP2, IL6R, SEMA5A, MYL1, MYH9, ANO3, GOT1, PPIF, NRG1, FTH1, RYBP, ARF3, RABGAP1L, PDE10A, RAP2A, TSPOAP1, CD81, PBLD,
CKM, AK1, CTH, ETNPPL, PFN2, EXPH5, GLDC, GFRA1, HSD17B11, ENO3, PRSS8, ODC1, ANGPTL3, NUDT9, CLPX, RASGRP1, AFM, STXBP2, CFP, KRAS, SNAPC5, RFTN1, CDH2, ADAMTS1, TRIM8

Decreased expression (250):
CASP10, COL15A1, SPARCL1, CDCA4, MDFIC, MTUS1, LGR5, SELENOP, FABP4, IKZF1, AKR1C3, CXCL11, ALDH1A1, MMP12, MCOLN1, PDGFD, CXCL10, COL14A1, LPAR6, MGP, CHGB, ITGA6, CLEC2B, TNFSF10, SERPINF1,
COL5A2, MS4A4A, CSGALNACT1, ROBO1, CEACAM5, WASHC4, MALL, VSNL1, OAS1, LMO3, GJA1, CD93, BHLHE41, ZNF589, CTSK, NLGN4X, IGF1, CD38, SPRY1, MYH11, COL5A1, PIP5K1B, TGFBR3, RNASE1, LGALS1,
GIMAP6, EPHB2, OAS3, GPATCH8, MFAP5, TNFRSF17, ZFP36L2, PDGFRA, NR2F1, KYNU, TBC1D31, CD99, GPC3, SMARCA1, SRC, ALDH1A2, ADH1B, SORL1, IFITM1, PLSCR4, MYO1D, CYP26B1, OLFM1, A2M, ARHGAP5,
PLXNC1, DIXDC1, MXRA5, SPON1, ZEB1, FBLN1, MZB1, INPP4A, PALMD, PTPRN2, TIMP3, SLC1A3, DCN, IGFBP6, HOPX, CEACAM6, HSD17B8, VWF, PER3, INHBB, EHBP1, GPA33, ISLR, COL4A5, SFRP4,
HEPH, MYCN, SEMA3C, SEPTIN10, PDZRN3, HMG20B, SRPX2, DKK2, CEACAM7, RNF43, NEFH, TNFAIP2, CADPS2, TLK1, DNAJC12, KIF2C, JCHAIN, CCL8, CD53, COL21A1, IFI44, ITM2A, PSMD10, KRT6A, MAB21L2,
GAS1, CTSS, CALD1, LRP1, IDO1, GPC4, RARRES1, C3, MDK, OLFM4, MPZL2, GABRE, NDNF, GRB7, APLP2, OGN, MS4A6A, DPP4, CD14, AIM2, MFAP2, EMP1, ALDH2, SSPN, ABLIM1,
CLCA4, SLF2, SOX17, GPER1, LRRN3, PNKP, CYB561, ARHGEF40, REG3A, TSPAN8, AQP1, LGR4, EIF3M, PRKDC, DHRS9, CPQ, GLS, MSH2, ASPH, CRIP2, IARS2, JAM2, MERTK, MYO15B, STON1,
C1QA, S100A7, PBK, RCBTB1, HNMT, SELENOF, PRR5L, PLTP, ADAM28, HPGDS, ST6GAL1, KRT81, OXA1L, KIF13B, TACC1, PNMA8A, MFNG, UFM1, MEOX1, ITIH5, CEL, RSAD2, RAPGEF5, TUT4, MTMR11,
DMXL1, NME4, DUOX2, SUCLA2, USP32P2, AHI1, COL4A6, GALNT12, PTGIS, DHRS3, RNASE6, CCP110, MYRF, IFNGR1, ADAMDEC1, LY86, SNX1, POSTN, AKR1B10, DYNC1H1, HIBCH, RASA4, CLIC5, RHOBTB1, VWA8,
CD40, AKR1C1, AHNAK2, FZD6, TNFSF4, COLEC12, AKAP7, AGR2, GTF2H2B, PTOV1, KCNK3, MMP10, PLA2G7, SNX5, NQO2, PMEPA1, CLTB, RBM26, IL15, ACADVL, IFT81, PLN, EGFL6, LUM, DPYD

Gene list: KCTD16
potassium channel tetramerization domain containing 16.  (NCBI Entrez Gene Database, 57528)
Link: https://ncbi.nlm.nih.gov/gene/57528
